# BB-53-SW55_1uM

Organism: Homo sapiens
Source: Harmonizome dataset NIBR DRUG-seq U2OS MoA Box Gene Expression Profiles
Set type: drug perturbation
Association: gene-drug perturbation associations by differential expression of gene following drug perturbation
Measurement: gene expression by RNA-seq

Dose=1uM, Glycopyrronium, Muscarinic Antagonists targeting CHRM1, CHRM2, CHRM3 (Novartis, 3494)

Increased expression (5):
RPL35, RPLP2, RPL11, RPS28, RPA3

Link: https://pubchem.ncbi.nlm.nih.gov/compound/3494
